Organism: Homo sapiens
Source: Enrichr library Ligand Perturbations from GEO
Set type: genes differentially expressed after treatment with a ligand
Resource: http://www.ncbi.nlm.nih.gov/geo/

Up-regulated or higher (487):
CALHM6, AMIGO2, TRAFD1, MAML2, CD38, ANGPTL6, DDO, LILRB1, PSMB9, TDRD7, SRGN, TMEM140, CXCL12, VSIG10L, PILRA, MS4A6A, PRR15L, SHFL, USP18, THEMIS2, IFI35, CD80, C17orf67, MARCKSL1, WASHC4,
LCP2, WARS1, PROCR, GPX8, SMAD3, GIMAP2, UBE2Z, CD5L, ENDOD1, CD274, UBA7, TLR2, LOC101927027, MSX1, SLC15A3, XRN1, CDYL2, LAMP3, LINC00189, LAP3, IL22RA1, NCF1C, ARL5B, MAB21L2, ZCCHC2,
S100PBP, CHN1, CSF2RB, KNL1, PARP10, TMEM50A, CYTH1, RNF213, AKAP3, CXCL11, STON2, LINC00525, SYNPO2, FMR1, CSAG3, BCL2A1, NT5C3A, ZFHX4-AS1, IL15RA, TNFSF10, BST2, NPTX2, NMI, LMO2, CLEC2B,
ENPEP, TXNIP, TNFSF13, ITPRIP, CTRL, ANGPT2, IL18BP, CCRL2, GBP3, SIDT1, SIGLEC1, MUC1, SCAMP1-AS1, KRTAP2-3, LOC100132891, CX3CL1, TIMD4, RIPK2, CLIP3, GPBAR1, ACOT7, HERC5, CIMAP2, CDC25B, CYP21A2,
MARVELD3, PLEKHA4, IFIH1, CASP7, GCNT1, TRIOBP, MNDA, CAB39, SAMD9, RXRG, TRIM26, TNFRSF10A, MAD2L1BP, MASTL, PARP9, UBE2L6, EHBP1, RSAD2, SPHK1, STAT1, PAXIP1-AS2, GIMAP5, EIF2AK2, TLR3, FANCA,
CXorf38, RHOC, UBFD1, CARD6, NOD1, PSMB8, RNF114, CEACAM6, IFIT5, ETV6, LOC100507140, RBM43, PPM1K, BIRC3, IFI6, NPR3, ADM, BLNK, PMAIP1, RPS6KC1, MAK, SCLT1, PLSCR1, OR52K3P, BARD1,
B3GALNT1, IRF2, SP100, DNAJA1, SEMA4D, PIK3AP1, LGALS9, GPBP1, MS4A4A, TBC1D1, FPR3, TRANK1, CBLN3, DHX58, ZNF619, HELZ2, APOL3, TRIM21, PATL2, BIRC2, IL10RA, PCGF5, SELENOO, MLKL, SLFN5,
IL1RN, RASGRP3, CNP, ADAR, GBP1, CTSO, CMPK2, C6orf62, HLX, USP42, ATP10D, RIGI, NUB1, ZNFX1, ZFY-AS1, IGSF9, JAK2, NUDCD1, LYPD6B, PHACTR4, SLFN12, SAMHD1, LRRN4CL, NUAK2, PNPLA3,
BASP1, TNFSF12-TNFSF13, ZNF618, ZNF541, OAS3, MRPL17, CYP2J2, OAS2, C3orf52, DDX60L, PANX1, RAB31, GLIPR2, ARL14, JADE2, SLC13A5, SLCO4C1, GNB4, LGALS3BP, ESM1, SP110, OASL, NTNG2, ISG20, LNPEP,
FAM89A, MCUB, GBP2, EPSTI1, HDX, ZNF107, RGS2, LRSAM1, PRKD2, PARP14, PARP12, XAF1, IFI44L, TRIM38, ESPNL, LOC100507273, MMP26, ZNF385B, CD47, LVRN, SLCO5A1, TENT4A, SMIM5, HRCT1, GBP4,
DCP1A, PLEKHO1, TAP1, UBA6, HEG1, AXL, RMI2, OTUD4, PRSS16, SMCHD1, PSMB10, SOX9, CCR1, MCOLN2, PODXL, STX17, LOC100510692, PLAAT4, GARIN1A, LOC100505481, MST1R, LYSMD2, MS4A7, MX1, HCG4,
MND1, CRYBG1, ASAH2B, CXCL10, MX2, UBQLNL, TRIM25, RFX5, CCND3, GSDMB, DGKH, CMTR1, ZFYVE26, CPEB2, NOD2, TTC39B, AIM2, TRIM5, GMPR, GIMAP8, TNFSF13B, P2RY6, STAT2, LOC648987, ETV7,
CEACAM1, PRKRA, YEATS2, IFI44, CCL8, FCGR1BP, PSMB8-AS1, RTP4, FXYD6, MAP3K5, ZNF311, IFI27, GIMAP7, HLA-E, AZI2, TNFAIP3, OAS1, BTK, NCOA7, NFE2L3, TICAM1, NLRC5, CAPN3, LGMN, MOB3C,
ZNF296, KCNS3, PARP8, PML, TRIM69, DENND5A, TRIM6-TRIM34, GBP5, RET, DDX60, LBH, OR4F29, CHIC2, SERTAD1, PLEK2, IRF7, TENT5C, AQP1, ZC3HAV1, RIPK1, IRF1, CIITA, LOC100507461, CNIH3, HLA-DPA1,
LOC401433, ERV3-2, ZBTB42, B3GNT9, RNASE6, SDS, HERC6, HCK, ZRSR2, RGS9, NBN, FSIP1, CARD8-AS1, BTN3A3, SELL, ZNF208, TRIM22, DENND2D, NAT8, ANGPTL1, FAP, IL7, FCGR1A, RABGAP1L, PATL1,
HK1, DTX3L, PNPT1, RGS1, IL18RAP, IFITM1, TLK2, CARD16, USP30-AS1, HPSE, PIK3R3, SETX, APOL6, GPR37, BTC, GCM1, PRR15, SAMD9L, TYMP, SLC25A28, ARMCX1, IFIT1, TLX1, HSH2D, ISG15,
FCGR1CP, LOC729839, INTS12, LINC00537, MISP, ADPRS, IRF9, SLC2A12, GPRC5A, C3AR1, RELL1, RNF175, GNL3LP1, LOC100506831, KLHDC7B, UPP2, CDK17, CTNNBL1, FLT3LG, DUSP5, NEURL3, APOL1, ERAP2, TNFRSF11A, XIAP,
LOC101927478, RAD9A, N4BP1, SERPINB9P1, ENKUR, CXCL9, IL18R1, MYCBP2, CASP1, IFI16, GBP1P1, TRIM56, TENT5A, LOC101927204, CD86, TFEC, CARINH, UBD, GIMAP6, APOBEC3G, DUOX2, TMEM92, IGSF6, IFIT3, LOC100287289,
CCL13, IFIT2, PMCH, TMEM116, CLDN23, BCL2L13, MAP2, KIAA0040, IL15, SAMSN1, RNF19B, PABIR3, PXK, NRN1, RCSD1, TLE4, TAP2, H3C10, GPR180, MKX, SP140L, TREX1, SMCO3, BATF2, LOC100509359,
GIMAP4, NT5E, STARD5, VEZF1, STARD4, SECTM1, LOC729732, BLZF1, HK2, SSBP3, MYD88, FOXQ1

Down-regulated or lower (112):
AKR1D1, APPL2, ARHGEF26, ARRDC3, BHMT, BRI3BP, C10orf126, C3orf85, CFHR5, CKMT2-AS1, CLDN3, COQ10A, CTXND1, CYP2A13, CYP2A6, CYP2A7, CYP2C8, CYP2E1, CYP7A1, DACT1, DBH-AS1, DEPDC5, DEPDC7, DIRAS2, EPO,
ESPL1, EVI2A, F13B, FAM124B, FMO4, FN3K, FOXD2, FREM2, GATA6-AS1, GBA3, GCK, GCOM1, GNMT, GOLGA6L5P, GPATCH11, GPR34, GPR88, GPRASP1, GREM1, GREM2, GYS2, H1-1, HMGCS2, HS3ST2, KBTBD6,
KLHL13, KNG1, LIME1, LINC00294, LINC01003, LINC01554, LOC100130232, LOC100287807, LOC100289333, LOC100293160, LOC100420758, LOC100499194, LOC100506019, LOC100506748, LOC100507455, LOC145837, LOC149703, LOC286161, LOC389247, LOC642817, LPA, MAN1C1, MAP4K3, MICU3, NANOS1,
NAP1L2, NAT2, NPY6RP, OSER1-DT, PALM3, PANK1, PCDHB14, PF4V1, POLR2J2, PPP1R3C, PRG4, PTMS, RAPGEF4, RNF186, RPL21P19, RPL21P28, RPS10, RPS4XP6, SAA3P, SERPINA9, SESN1, SLC25A42, SLC6A1, SNCAIP-AS3, SPCS2,
ST20-AS1, THRSP, TMEM100, TMEM170B, TMEM238, TMEM52, TUBA3D, VCAM1, ZFP3, ZGPAT, ZMIZ1-AS1, ZNF850

Set: interferon-α_human_hepatocyte_GDS4390_ligand:179
Study: GDS4390
